Gene list: CRCGN015_MCF10A.TP53.M_24H:O01
Species: Homo sapiens
Database: Harmonizome dataset Carcinogenome Chemical Perturbation Carcinogenicity Signatures
Description: UnTrt perturbation at 24 h in MCF10A.TP53.M (Carcinogenome)
Set type: small molecule perturbation
Association: gene-small molecule perturbation associations by differential expression of gene following small molecule perturbation
Measurement: gene expression by L1000 assay

Increased expression (58):
STAP2 IDE AGR2 ADGRE5 CXCR4 KDM5D FGFR4 KLHL21 AXIN1 STIMATE MAP7 DDX3Y EIF1AY TCTN1 APBB2 TLCD3A PALS1 PEX11A TBC1D31 USP9Y HBB PSMA4 NLGN4Y SGCB BDH1
UTY ADO PSME3 RIPPLY2-CYB5R4 RBM7 TXNDC9 CSNK1A1 UBE2K RPP30 PRELID3B SRFBP1 TMEM38B GRPEL1 WTAP TIAM1 AK6 CCDC6 HDAC2 PSMB3 LOC102724428 LDHC TPD52L2 DBI CREB1 MAPK6
MFHAS1 CDK19 MRPL42 TCFL5 WIF1 DCK PSMD14 TTC1

Decreased expression (91):
- COG7 (component of oligomeric golgi complex 7)
- UFM1 (ubiquitin fold modifier 1)
- ACAA1 (acetyl-CoA acyltransferase 1)
- OXA1L (OXA1L mitochondrial inner membrane insertase)
- RNF167 (ring finger protein 167)
- C2CD5 (C2 calcium dependent domain containing 5)
- PSIP1 (PC4 and SRSF1 interacting protein 1)
- MAGT1 (magnesium transporter 1)
- KIF14 (kinesin family member 14)
- MPHOSPH8 (M-phase phosphoprotein 8)
- TRIM56 (tripartite motif containing 56)
- GTF2H3 (general transcription factor IIH subunit 3)
- ATP8B1 (ATPase phospholipid transporting 8B1)
- ZRSR2 (zinc finger CCCH-type, RNA binding motif and serine/arginine rich 2)
- ZNF611 (zinc finger protein 611)
- DENND4C (DENN domain containing 4C)
- SMC1A (structural maintenance of chromosomes 1A)
- MTERF3 (mitochondrial transcription termination factor 3)
- KDM5C (lysine demethylase 5C)
- DNAJA3 (DnaJ heat shock protein family (Hsp40) member A3)
- TKT (transketolase)
- CRYGD (crystallin gamma D)
- PUDP (pseudouridine 5'-phosphatase)
- DHTKD1 (dehydrogenase E1 and transketolase domain containing 1)
- LMBR1L (limb development membrane protein 1 like)
- KRIT1 (KRIT1 ankyrin repeat containing)
- HMBOX1 (homeobox containing 1)
- OFD1 (OFD1 centriole and centriolar satellite protein)
- XRCC2 (X-ray repair cross complementing 2)
- USP9X (ubiquitin specific peptidase 9 X-linked)
- RNF125 (ring finger protein 125)
- RBBP6 (RB binding protein 6, ubiquitin ligase)
- DIP2A (DIP2 acetate--CoA ligase A)
- BFAR (bifunctional apoptosis regulator)
- PRR11 (proline rich 11)
- TRMT2B (tRNA methyltransferase 2B)
- HERC1 (HECT and RLD domain containing E3 ubiquitin protein ligase family member 1)
- FLCN (folliculin)
- R3HDM2 (R3H domain containing 2)
- NPIPB5 (nuclear pore complex interacting protein family member B5)
- NAA16 (N-alpha-acetyltransferase 16, NatA auxiliary subunit)
- HAUS2 (HAUS augmin like complex subunit 2)
- BSDC1 (BSD domain containing 1)
- EBLN2 (endogenous Bornavirus like nucleoprotein 2)
- PHACTR4 (phosphatase and actin regulator 4)
- CLDN11 (claudin 11)
- NPIPA6 (nuclear pore complex interacting protein family, member A6)
- ATM (ATM serine/threonine kinase)
- WDR11 (WD repeat domain 11)
- SMARCAL1 (SNF2 related chromatin remodeling annealing helicase 1)
- SZT2 (SZT2 subunit of KICSTOR complex)
- DDTL (D-dopachrome tautomerase like)
- UBA1 (ubiquitin like modifier activating enzyme 1)
- EP300 (EP300 lysine acetyltransferase)
- ALPK1 (alpha kinase 1)
- SLC16A2 (solute carrier family 16 member 2)
- PODNL1 (podocan like 1)
- HNRNPCL1 (heterogeneous nuclear ribonucleoprotein C like 1)
- ANKRA2 (ankyrin repeat family A member 2)
- NPIPB4 (nuclear pore complex interacting protein family member B4)
- ZNF160 (zinc finger protein 160)
- ZNF652 (zinc finger protein 652)
- CAPN2 (calpain 2)
- GZMM (granzyme M)
- TMT1A (thiol methyltransferase 1A)
- SLC17A5 (solute carrier family 17 member 5)
- WRN (WRN RecQ like helicase)
- ZNF669 (zinc finger protein 669)
- CHCHD2 (coiled-coil-helix-coiled-coil-helix domain containing 2)
- SYNPO2 (synaptopodin 2)
- SIX1 (SIX homeobox 1)
- VPS35L (VPS35 endosomal protein sorting factor like)
- ASB8 (ankyrin repeat and SOCS box containing 8)
- ITGA9 (integrin subunit alpha 9)
- CD248 (CD248 molecule)
- DGKA (diacylglycerol kinase alpha)
- TASL (TLR adaptor interacting with endolysosomal SLC15A4)
- BCKDK (branched chain keto acid dehydrogenase kinase)
- CFDP1 (chromatin remodeling protein CFDP1)
- NPFFR1 (neuropeptide FF receptor 1)
- RSPH10B2 (radial spoke head 10 homolog B2)
- HAGH (hydroxyacylglutathione hydrolase)
- SCRIB (scribble planar cell polarity protein)
- MEGF8 (multiple EGF like domains 8)
- COQ6 (coenzyme Q6, monooxygenase)
- CPT2 (carnitine palmitoyltransferase 2)
- GALNT6 (polypeptide N-acetylgalactosaminyltransferase 6)
- DOCK10 (dedicator of cytokinesis 10)
- RFWD3 (ring finger and WD repeat domain 3)
- ZNF276 (zinc finger protein 276)
- MRPS31 (mitochondrial ribosomal protein S31)
